Organism: Homo sapiens
Source: DSigDB
Evidence: expression signature from Connectivity Map microarrays

Down in MCF7 cells (151):
ACKR3 ADNP AKAP8 AMIGO2 AP5S1 ARAP2 ARID1A ARTN BANP BCAR3 BPTF BRINP3 CALHM2 CBFA2T3 CCND1 CD58 CDC50B CDK12 CEBPD COIL COQ7 CREBBP CTCF CTDSP1 CTPS1
CXCL12 CYP1B1 DIDO1 DKC1 DKK1 DNAJB12 DUSP3 DYRK1A ECPAS EGR3 EPS8L1 ESR1 ESRP2 F12 FAM30A FJX1 FMC1-LUC7L2 GABPB1 GATA3 GINS3 GMEB2 GREB1 GTPBP8 HK2 INHBB
INTS6 IRS1 IRX4 IRX5 JADE2 KAT5 KAT6B KAT7 KBTBD4 KCTD15 KEAP1 KMT5B LARP1 LPAR2 LRFN4 LRP8 LTBR LUC7L2 LY6G5C MCM9 MEPCE MIR664B MSL1 MTMR1 MYB
MYD88 NCOA2 NCOA6 NFIC NOL3 NOP16 NR2F2 NRIP1 NRP1 NSD1 NUAK1 PAIP1 PATZ1 PCGF2 PCNT PER2 PHF2 PHIP PHLDA1 POGK POLR3B PPRC1 PRDM10 PRNP PRR15L
PTPMT1 RASGRP1 RBM23 RBM39 RET RPRD2 RXRA SCAF8 SEMA4C SENP6 SEPHS1 SETD1B SFMBT1 SLC19A1 SLC25A15 SMAD1 SMAGP SMG5 SNORA56 SPDEF SREK1 SRSF4 STAG1 STC2 SYNCRIP
TLCD3A TLK1 TMEM268 TMF1 TMPO TRIB3 TRIM8 TRIP6 TSKU UBTF UBXN8 VRK2 WDFY3 WDR74 XBP1 YAP1 ZBED5 ZBTB1 ZFP64 ZFX ZHX2 ZIC1 ZNF692 ZNF710 ZNF787
ZZZ3

Up in MCF7 cells (332):
LMBR1L GMPR FKBP1B CYLD TXNIP SERPINE1 SLC17A5 DNMT3B WIPI1 SREBF1 GARRE1 SLC9A1 NEU1 ST3GAL5 TOX4 H1-0 TMEM41B SIRT4 AP5Z1 EXTL2 CHST7 HIC2 KIF5C TMCC2 HMGCS1
GTF2B H2AC12 SLC30A1 LRRC49 MLXIP PBXIP1 KIF13B BACE1 NCOA3 MCOLN1 BMAL1 UBE2L6 F2RL1 TUFT1 MICA MTSS1 EAF2 ALDOC PRRG1 MAP1LC3B TUBB4A LOC100652777 GABARAPL3 CSRP2 SH2B3
NPC1 GFPT2 PDP1 DNAJC6 OPTN H2AC13 GPRC5B PAIP2B AKAP12 SSBP2 ZCCHC24 GRK5 HEXIM1 THSD1 BCL6 CSTA KIF3A PTCH1 CLIC3 PPM1E TUBA4A RGL1 HOXA1 LOC728392 MT1P3
TMEM45A PKIA NEDD9 PMP22 MRPS31P5 CDKN2D DHRS2 IER5 ETV5 LIMCH1 WDR19 KLHL24 RRAGD IDI2-AS1 AHNAK2 LPIN1 PRPH REEP1 CTSK CLMN ERV9-1 NPL MAX NXN TRIM52
ADD3 RAB29 ID2 GPR37 MBNL2 NAV2 HBA2 AFF1 TMSB15B SPTSSA DUSP1 IFI6 OASL SLC26A2 TPST1 GLDC MT1X CALCOCO1 MICB NME5 RIOK3 CCDC28A TEX14 HMOX1 NEK1
BAIAP3 SERPINE2 TRAFD1 ATG2B ASAP3 GEM MT1HL1 DEGS1 STXBP1 CYP4F2 ACSBG1 MED20 CAV1 CORO1A CDKN1C PLXNA3 RIPK4 TNFAIP8 UBE2H ISG15 DYRK3 HSPA1B ENO2 IFITM1 ARL4D
CDKN1A RTN2 DPYSL4 MARK4 CEP112 BNIP3L EPOR KIF21B H2AC16 SLC30A3 PADI2 IRF7 TRIM2 FYN GDPD5 NEAT1 RNFT2 TBC1D3P1-DHX40P1 HBA1 RNFT1 CLGN GABARAPL1 IRF6 ZNF211 ENPP4
CYB5R1 FA2H TBC1D8 ANXA1 PI4K2A DLX2 TACC1 LMCD1 MXI1 GLCE RASA4B C14orf132 CCDC68 SYBU OLFML2A PCYOX1L EFNB3 STON1 MOSPD1 SCML1 LIMA1 MT1H ACSF2 ALCAM PDE4A
PPARD SGK1 MPP2 SH3GL3 SOAT1 FOLR1 RAB40B ZDHHC11 EPAS1 TSPAN5 RPS6KA5 GSN RAB11FIP1 ABCB9 SWAP70 ZDHHC11B PLLP NDRG1 FSCN1 CPM LYST VCL MMD GCHFR ABTB2
SERPINI1 CYP27B1 RAB8B MT1F ID3 CRISPLD2 STX2 CTSV ANKMY2 MAPRE2 RASA4 MIR612 ZNF365 SERPINB9 H2AC17 PHF20 BMERB1 ADGRE5 SAT1 SH3BGR RCBTB1 ARMCX2 GLS ELOVL4 CBFA2T2
ADM INSIG1 SERPINB5 FBXO3 HSPA2 ID2B MLF1 H2AC15 BMP7 H2AC11 ULBP2 GRB10 CXADR EFNA3 HSPA1A GCA KIAA0513 GLRX SMIM8 NME7 ZNF227 RNASE4 ATF7IP2 PADI3 BICD2
NES MT2A PIAS1 SLC17A7 PLPP1 HSD17B11 CAVIN1 DNAJB1 KCNS3 RGS2 ARFGAP3 MYCL SYNE3 SEPTIN10 MBOAT2 MAP1B STARD5 DUSP10 RIMS3 AGFG2 ARG2 DNAJC12 RPL3L ATF3 MOSPD2
TMSB15A GSDMB CBLB SNN WDR47 SLC31A2 MLLT11 ITPR1 SEL1L2 ACSL3 ZNF45 PLA2G10 CHST12 PGPEP1 ZBTB18 JAG1 ALAS1 CCN1 CAPRIN2 TBXA2R BTN2A2 CCNG2 BIK HEY1 CXCR4
ZNF204P PIK3CD DNAJB4 BEX4 EPPK1 NCALD AAMDC

Compound: HC toxin
